LJP006 HME1 3H-ZSTK-474-0.37
Homo sapiens, Enrichr library LINCS L1000 Chem Pert

Set type: genes differentially expressed after treatment with a drug or compound
Resource: https://clue.io/

Up-regulated or higher (47):
- ADD3 (adducin 3)
- ADH1B (alcohol dehydrogenase 1B (class I), beta polypeptide)
- ANXA1 (annexin A1)
- APOD (apolipoprotein D)
- ARID5B (AT-rich interaction domain 5B)
- ATF3 (activating transcription factor 3)
- BTG1 (BTG anti-proliferation factor 1)
- CBR3 (carbonyl reductase 3)
- CCDC28A (coiled-coil domain containing 28A)
- CCN2 (cellular communication network factor 2)
- CCNG2 (cyclin G2)
- CD55 (CD55 molecule (Cromer blood group))
- CDKN1B (cyclin dependent kinase inhibitor 1B)
- CHIC2 (cysteine rich hydrophobic domain 2)
- CTH (cystathionine gamma-lyase)
- DAPK1 (death associated protein kinase 1)
- DCN (decorin)
- DUSP6 (dual specificity phosphatase 6)
- EAPP (E2F associated phosphoprotein)
- EFNA1 (ephrin A1)
- ETV1 (ETS variant transcription factor 1)
- GABARAPL1 (GABA type A receptor associated protein like 1)
- HBP1 (HMG-box transcription factor 1)
- HOXC6 (homeobox C6)
- IFI27 (interferon alpha inducible protein 27)
- IL6ST (interleukin 6 cytokine family signal transducer)
- KIF14 (kinesin family member 14)
- KLF2 (KLF transcription factor 2)
- KLF6 (KLF transcription factor 6)
- KLHL24 (kelch like family member 24)
- LDB2 (LIM domain binding 2)
- MEOX2 (mesenchyme homeobox 2)
- PDCD4 (programmed cell death 4)
- PROM1 (prominin 1)
- RIOK3 (RIO kinase 3)
- SH3BGRL (SH3 domain binding glutamate rich protein like)
- SLC7A7 (solute carrier family 7 member 7)
- ST6GALNAC5 (ST6 N-acetylgalactosaminide alpha-2,6-sialyltransferase 5)
- TCF4 (transcription factor 4)
- TFPI (tissue factor pathway inhibitor)
- TIMP3 (TIMP metallopeptidase inhibitor 3)
- TNFSF10 (TNF superfamily member 10)
- TRIB2 (tribbles pseudokinase 2)
- TRIL (TLR4 interactor with leucine rich repeats)
- TSC22D3 (TSC22 domain family member 3)
- TSPAN5 (tetraspanin 5)
- TXNIP (thioredoxin interacting protein)

Down-regulated or lower (42):
CCND1, CDC25A, CLU, CRCT1, CRIP1, CRNN, DDIT4, EREG, FERMT1, GNAS, GZMB, IL1RN, JMJD6, KRT13, KRT15, KRT4, KRT5, KRT6A, MAT2A, MMP9, NOP16, NXT1, PI3, PODXL, PUS7,
RRS1, S100A7, S100A8, S100A9, SCG2, SERPINB3, SIRT3, SLC16A3, SLC39A14, SLC7A1, SLC7A5, SPINK5, SPRR1A, SPRR1B, SPRR2B, SPRR3, TGFA
